# ANAPC13

Organism: Homo sapiens
Source: CM4AI KOLF21J CRISPRi Gene Perturbation Atlas, Harmonizome

Up-regulated genes (264):
ABHD10, ACADS, ACE, ADAM28, ADGRD1, ADGRE3, ADRB3, AIRE, AKR7L, ALDH3B1, ALG2, ANKRD63, ANXA2R, APBB1IP, ARHGAP20, ART4, ASMT, ATAD3C, ATG3, ATG9B, B3GALT2, BEAN1, BGN, BTG4, C10orf90,
C1GALT1C1L, C1orf116, C1orf162, C1QTNF1, C2CD2L, C2CD4B, C6orf118, C6orf163, C9orf43, CA1, CCDC27, CCDC83, CCNI2, CCR6, CCR8, CD109, CD1C, CD302, CD38, CD86, CDC73, CEBPA, CELF6, CFAP54, CGB2,
CHMP7, CKAP2, CLEC6A, CLIC2, CMKLR1, COG8, COL20A1, COL6A6, CRIP1, CRYBA1, CSAG1, CUTA, CX3CR1, CYFIP1, CYP7B1, DAND5, DCAKD, DHH, DHRSX, DIABLO, DKK2, DMRTC2, DNAI1, DNAI7, DND1,
DPEP3, DRC3, DRD3, DRICH1, DUSP29, ELFN2, EPHA10, EPHA5, ERICH6, FBXO47, FCRLB, FGF17, FITM1, FUNDC2, FXYD4, GBX1, GCNT7, GDA, GJC2, GLRA3, GNA11, GOLGA8N, GPER1, GPR146, GPR22,
GPR68, GPRASP3, GRIN3A, GSG1, H3-3B, HACL1, HBA2, HIGD2B, HLF, HNRNPH3, HYAL1, IDNK, IFIT1, IGF2, IGSF6, IL16, IL18R1, IL1R1, IL5, IL6ST, IP6K3, IRX4, ISLR, ITGA7, ITPRID2,
KCNMB1, KLK4, LCP1, LGALS7B, LIMCH1, LRRC51, LSM7, LSMEM1, LY6G5C, LY96, LZIC, MAMDC2, MAPK11, MATCAP2, MBLAC1, MC1R, MLH3, MORC1, MRO, MS4A4A, MSC, MTNR1B, MYBPC1, MYEOV, MYL10,
MYRFL, NAA40, NBPF8, NDUFS2, NHLRC1, NKX6-3, NOTCH4, NPFF, NPHP3, NSG2, NUTM2A, NUTM2G, OAZ3, OR10H1, OR2A42, OR56B1, OR6F1, OVCH1, P2RY13, P2RY2, P2RY6, P3H2, PAFAH2, PAX7, PCDHA9,
PCDHB14, PCDHGB4, PENK, PGLYRP1, PLA2G5, PLB1, PLD6, PLET1, PLN, PLPP7, PNMA8B, PNMA8C, POLR1E, PPBP, PPM1M, PPP1R42, PRDM1, PRICKLE4, PROKR2, PRPH2, PRSS53, PSME2, PTGER4, R3HDML, RAB3IL1,
RASSF9, RBM48, REELD1, REEP1, RGPD6, RSPO2, SCOC, SDC1, SEMA3G, SEMA6D, SEMA7A, SETX, SIAE, SLC25A6, SLC28A3, SLC35A1, SLC6A1, SMC2, SMIM20, SMIM22, SMIM32, SP140L, SPATA31E1, SPATS1, SRF,
STARD3NL, STAT4, STPG4, STS, SYCP3, SYNPO, TENT5A, TEX19, TEX53, TGFB2, THOC3, TIMD4, TLR5, TMEM100, TMEM213, TMEM225B, TMEM31, TMEM45A, TMPRSS11D, TNFRSF6B, TNN, TNNI1, TP53TG5, TRIM69, TSPEAR,
UCN, ULBP3, UMODL1, VMO1, VSIG1, WDR5B, ZDHHC4, ZNF396, ZNF541, ZNF593OS, ZNF69, ZNF70, ZNF761, ZNF800
